Organism: Homo sapiens
Source: Enrichr library LINCS L1000 Chem Pert Consensus Sigs
Set type: genes differentially expressed after treatment with a drug or compound
Resource: https://maayanlab.cloud/sigcom-lincs/#/Download

Up-regulated or higher (243):
ABCB4, ABI2, ACACA, ACSL1, ADAM10, ADAM12, ADAMTS1, ADARB1, AGT, AHCYL1, AHNAK, AK1, AKR1C3, ALCAM, ALDH1A1, ANXA1, APBA2, APOL1, APOL2, AQP1, ARHGEF3, ARID1A, AZGP1, C4BPA, CA2,
CALB1, CAPRIN2, CBX1, CCDC86, CCL18, CCL22, CCNB1, CCNL2, CCR7, CD1A, CD200, CD36, CD74, CDC25B, CDK5RAP2, CDK6, CEBPZ, CNPY3, COL15A1, COQ8A, CPA3, CST3, CTSG, CTSH, CTSZ,
DAB2, DCBLD2, DEPTOR, DGLUCY, DHRS3, DLAT, DNAJA3, DPP8, ECHDC2, EFEMP1, EIF4G1, EIF5B, ELANE, ELP1, ENPP2, EPHX1, ERAP2, EREG, EXOSC4, F13A1, FABP4, FAM111A, FAP, FARSA, FASTK,
FCER1A, FCER2, FPGS, GAB2, GABBR1, GALNT10, GANAB, GNG11, GPATCH8, GPR183, GRIA2, GTF2I, HBB, HDC, HERC2, HGH1, HILPDA, HLA-DOB, HLA-DRA, HMGN3, HNRNPUL2, HOXB2, HPGD, HSPG2, IDE,
IKBKE, IL1R1, IPCEF1, ITGA6, ITPR1, JADE1, KCNN4, KIF20A, KLF9, KLHL9, KRT18, KRT7, KYNU, LAMA4, LAMP3, LBP, LCP1, LEF1, LIMCH1, LMNB1, LMO3, LMO4, LOX, LRRC17, LTF,
MACF1, MAGEA12, MAGEA3, MAGEA6, MAGEF1, MAOA, MAP3K4, MBTPS2, MEN1, MLXIP, MMP14, MNDA, MOK, MPO, MRPL33, MS4A3, MSL1, MYOF, NAV3, NDRG2, NEO1, NFKBIB, NIPAL2, NLRP2, NOTCH2,
NOTCH3, NREP, NRGN, NUSAP1, OFD1, P3H2, PASK, PAX5, PCSK5, PDHX, PEA15, PGC, PGGHG, PI4KA, PIP4K2B, PLCB1, PLEKHJ1, PMP22, PNKP, PON2, POSTN, PRAME, PRKCSH, PRPF19, PRR15L,
PSMC3, PSMD3, PTGS2, PTPN4, PTPRM, PURA, RAD23B, RBM25, RERE, RHOBTB3, RNASE1, RNASE2, RRS1, RSAD1, SELENBP1, SELENOP, SFRP1, SFTPA2, SFTPB, SFTPC, SFTPD, SGK1, SH3YL1, SLC26A2, SLIT2,
SMYD3, SNRNP70, SNX11, SPEN, SRGN, SRRM2, SRSF10, SSBP3, SSX1, STARD7, STC1, STIMATE, TACSTD2, TAF15, TBC1D31, TBC1D4, TCF4, TENT5A, TFRC, TGFBI, TGFBR2, TGM2, TIMELESS, TIMM13, TMEM259,
TNFRSF11B, TNIK, TPD52L1, TPSAB1, UBAP2L, UCP2, UGT2B28, USP48, UTRN, VCAN, ZBTB16, ZNF263, ZNF266, ZNF281, ZNF580, ZNF586, ZNF589, ZRSR2

Down-regulated or lower (247):
ABCG2, ACAT2, ACD, ACKR3, ACTA1, ACTA2, ACTC1, ADAM8, ADGRG2, ADIRF, AMOTL2, ANXA3, ANXA6, AP3S1, ARG2, ARMCX1, ASS1, ATF3, ATP5F1E, ATP5MC2, ATP6V1G1, BACE2, BARD1, BEX1, BIRC3,
BPGM, BPHL, BZW1, CAMK2N1, CANT1, CASP10, CCL4, CD52, CD9, CDV3, CEACAM5, CEACAM7, CEP57, CGA, CHAC1, CHIC2, CHL1, CHODL, CHST15, CLCA4, CLIC1, CLU, COG7, COL11A1, COX17,
CRCT1, CRISP3, CRNN, CSRP2, CTH, CTSK, CX3CL1, CXADR, CXCL1, CXCL14, CXCL3, CYB5R2, CYP1A1, CYP51A1, DDX3Y, DEFB1, DKK1, DLD, DLK1, DNAJC12, DYNLL1, E2F2, E2F3, ECM1, EIF1AY,
EIF3F, ENPP1, FABP1, FBLN2, FBLN5, FGFR1, FGFR4, FHL1, FRZB, FXYD6, GABRP, GAL, GAS2, GDPD3, GNAL, GNAS, GPM6B, GPR17, GRAMD1C, GUCY1A1, HMGCS1, HPRT1, HSPA6, HSPB8, ICAM2,
IER5, IFI27, IFIT2, IFRD1, ITM2C, JPT1, KIF1A, KLF10, KRAS, KRT13, KRT14, KRT17, KRT19, KRT23, KRT5, L1CAM, LAMP1, LAPTM4A, LCN2, LGALS3BP, LIAS, LY6H, LYPD1, LYPLA1, MAB21L2,
MARK1, MATN2, MCAM, MLF1, MMP7, MRPS16, MSMB, MSMO1, MT1F, MTERF3, MXRA7, MZB1, NEFH, NELL2, NFE2L2, NKX2-2, NKX3-1, NPC2, NPTX2, NRBF2, NRIP3, NSG1, NT5C2, NVL, OAT,
OAZ1, OLFM1, OSBPL8, PABPC3, PAN2, PCDH8, PCOLCE2, PCSK1, PCSK1N, PDLIM3, PEG3, PELI1, PENK, PGAM1, PI3, PKP2, PLEKHA5, PLEKHM1, POLR2I, PPA1, PPP2CB, PROM1, PRR7, PSPH, PTEN,
PTGER2, PTN, PTTG1IP, RAB5B, RABAC1, RANBP9, RAP1GAP2, RBM3, RBM34, RBPMS, REEP1, RGS10, RHCG, RIOK3, RND3, ROBO1, RPL26L1, RSAD2, S100A14, S100A2, S100P, SARAF, SAT1, SCAF11, SCG5,
SCUBE2, SELE, SELENOW, SEMA5A, SERPINA5, SERPINB1, SERPINI1, SH3BGRL3, SLC17A6, SLC1A1, SLC2A5, SLPI, SOD2, SPINK2, SSPN, SSR4, SST, STK10, TAX1BP3, TBCB, TEX30, THBS1, TIMP2, TNFAIP6, TNFRSF21,
TRIM29, TUBA1A, TUBB2B, TXN, UPK1A, UPP1, UQCRB, USP6NL, USP9Y, VCAM1, VDAC2, VNN1, VPS26A, VPS37B, VPS4B, WASHC3, WASHC4, WASL, WFDC1, YME1L1, ZFP36L1, ZNF165

Gene set: Oxcarbazepine
